Organism: Homo sapiens
Source: Enrichr library RNAseq Automatic GEO Signatures Human
Set type: genes differentially expressed between conditions of a GEO RNA-seq study

Up-regulated or higher (250):
AANAT, AC004556.1, AC093063.2, ACOD1, ACP2, ADAMTS4, ADAR, AIM2, ANGPTL1, APOBEC3G, APOL1, APOL2, APOL3, APOL4, APOL6, ART3, ASPHD2, ATP10A, B2M, BATF2, BATF3, BPIFA1, BST2, BTN2A2, BTN3A1,
BTN3A3, C2, C20orf141, C5orf15, C8B, CALHM6, CARD16, CARINH, CASP1, CCDC125, CCL8, CD274, CD38, CD7, CD74, CDC25B, CDC42SE2, CEACAM1, CEACAM5, CIITA, CLIC5, CMAHP, CMPK2, CR1L, CSF3,
CTC-479C5.12, CXCL10, CXCL11, CXCL9, CXCR2P1, DDX60, DDX60L, DHX58, DTX3L, DYNLT1, EIF2AK2, EPSTI1, ERLIN1, ETV7, FAS, FBXO6, FEZ1, FRMD3, GAD1, GBP1, GBP1P1, GBP4, GBP5, GBP6, GBP7,
GJA4, GLRX, GVINP1, H2AC18, HAPLN3, HERC5, HERC6, HIVEP2, HLA-DMA, HLA-DMB, HLA-DOA, HLA-DOB, HLA-DPA1, HLA-DPB1, HLA-DRA, HLA-DRB1, HLA-DRB3, HLA-E, HLA-F, IDO1, IFI16, IFI27, IFI30, IFI35, IFI6,
IFIH1, IFIT1, IFIT2, IFIT3, IFIT5, IFITM1, IGFLR1, IL11, IL18BP, IL18R1, IL24, IL27, IL33, IL6, IL7, INPP1, IRF1, IRF8, IRF9, ISG15, ISG20, JAK2, KCNA1, KLHDC7B, KLK10,
KMO, LAMP3, LAP3, LGALS13, LGALS17A, LGMN, LRRC37A, LYPD5, MAX, MDGA1, MLKL, MMP3, MOB3C, MR1, MX1, MXD1, MYEOV, NBN, NCF1, NLRC5, NMI, NOCT, NOS2, NT5C3A, NUB1,
NXNL2, OAS1, OAS2, OAS3, OPTN, OR52K3P, OTUD4, PARP10, PARP12, PARP14, PARP3, PARP8, PARP9, PDCD1LG2, PDPN, PHF11, PLA1A, PLAAT4, PML, POU2F2, PPA1, PSMA3, PSMA4, PSMA6, PSMB8,
PSMB9, PSME1, PSME2, PTGES3P1, PTPN2, RAB31, RARRES1, RBBP8, RBCK1, RBMXL1, RCN1, RFX5, RIGI, RMC1, RNF114, RNF19B, RP11-1070B7.2, RP11-1070B7.3, RP11-397G17.1, RP11-638I2.10, RSAD2, RUFY4, S100A9, SAA2, SAA2-SAA4,
SAA4, SAMD9, SAMD9L, SCO2, SECTM1, SEPTIN4, SFMBT2, SH2B3, SHFL, SLC15A3, SLC25A28, SMTNL1, SOCS1, SP110, SP140, STARD5, STAT1, STAT2, TAP1, TAP2, TBX21, TDRD7, TESK2, TGM2, TNFAIP6,
TNFRSF1B, TNFSF18, TOP1, TRAFD1, TRIM14, TRIM15, TRIM21, TRIM22, TRIM31, TRIM69, UBE2L6, UHMK1, USP18, UTRN, VAMP5, VWA3B, WARS1, WDFY1, XAF1, XIRP1, XRN1, XXBAC-BPG116M5.17, XXBAC-BPG246D15.9, ZC3HAV1, ZNFX1

Down-regulated or lower (250):
ABTB1, AC006994.3, AC009237.2, ACAD10, ACE, ADAMTS13, ADGRB1, ADRA2A, ADRA2C, AGAP12P, AGT, AJAP1, AL513122.2, ALAS2, ALDH7A1, AMDHD2, AMIGO2, AMT, ANKRD13B, ANXA9, APCS, AQP1, AQP2, ARHGEF4, ARL16,
ARL4C, ARRB2, ATG16L2, ATG9B, BAAT, BAG1, BCAT2, BCO2, BMS1P11, BPHL, BTNL8, BTNL9, C16orf89, C1QTNF6, C20orf96, C6, CAPS, CASKIN1, CAT, CAVIN2, CCDC144BP, CD163L1, CD28, CDC42BPG, CDKN2B,
CEACAM18, CEP250, CERS4, CGREF1, CHAD, CHADL, CHRNB3, CIMAP3, CKB, CLDN9, CLDND2, CLN8, CLRN3, CLYBL, CMBL, CMTM4, CNTN3, COL11A1, COLGALT2, COMP, CRABP1, CRCT1, CRIP3, CROCC, CRTAP,
CSNK1E, CST5, CTSF, CXCR4, CYP17A1, CYP2C8, CYP39A1, CYP4X1, CYS1, D2HGDH, DACT2, DOC2A, DOK5, EIF3L, ELFN1, EPHA6, EPOR, ERICH5, EVL, EYA2, F2R, FAM162A, FAM90A1, FAXDC2, FCGRT,
FKBP9, FMO1, FN3K, FNDC11, FSCN1, FXYD2, GALNT16, GAMT, GGT7, GIPC3, GOLGA2P7, GSTM3, GSTM4, GSTT1, GUCA1C, HCFC1R1, HEPH, HPD, HPN, HS1BP3, HSPA6, HTRA1, IFT140, IL17RE, INHA,
IRS4, ITGA7, KAT2A, KCNH3, KCNJ16, KHK, KIF12, KIFC2, KRT75, KRTAP1-1, LAMB1, LIPC, LRFN1, LRP1, LRRC17, LRRC75A, LTBP2, MCAM, MEX3B, MFAP2, MFGE8, MGP, MMP11, MORN5, MRPL23,
MXRA8, MYO15A, MYO3B, MYO7A, MYOM1, NECAB3, NHERF4, NKD1, NPAS1, NPPB, NPPC, NR2F1, NREP, NSUN5P1, NT5DC2, OBSCN, OBSL1, ODAM, PADI3, PAQR7, PDGFB, PDGFD, PDK2, PERP, PHYH,
PLA2G6, PLCG1, PPP1R3C, PROCA1, PSD3, PTCHD3, PTPRB, PXDN, RARB, RBP2, RERG, RETREG1, RGS9BP, RNF224, RP11-206P5.2, RP11-259G18.1, RP11-423H2.1, RP11-446H18.1, RP11-512M8.5, RP11-5A19.5, RP5-1187M17.10, RPL10A, RPL3, RPL5, RPL6,
RPL7A, S1PR5, SAMD13, SAT2, SAXO5, SCD5, SEC14L5, SELENOP, SELENOW, SEPTIN1, SERPINA5, SERPINA6, SH2B1, SLC13A1, SLC1A1, SLC25A29, SLC34A3, SLC39A10, SLC3A1, SLC41A3, SLC5A9, SLC60A1, SMIM10L2A, SPDYE10, SPP1,
SRGAP3, SRMS, STPG3, STX10, SUGCT, SYCE1L, SYNGR1, SYTL1, TBCD, THBS3, TMEM14A, TMEM72, TMT1A, TP53TG3D, TPPP3, TUBA5P, TUBB2B, ULK3, VAT1, VAV3, VGLL1, VTCN1, WLS, ZBTB7C, ZNF692

Set: Neo-Antigenic Naturally Processed Presented GSE108413 1
Study: GSE108413
